Set: AG-957
Species: Homo sapiens
Database: Enrichr library LINCS L1000 Chem Pert Consensus Sigs
Set type: genes differentially expressed after treatment with a drug or compound
Resource: https://maayanlab.cloud/sigcom-lincs/#/Download

Up-regulated or higher (244):
ABCB1, ABCB6, ABCC10, ABCC2, ABCC3, ABCG2, ABHD4, ACP5, ADM, AKR1B1, AKR1B10, AKR1C1, AKR1C2, AKR1C3, ALDH2, ALDH3A1, ANPEP, AP1S2, AQP3, ARG2, ASNS, ATP6V1D, BAG2, BAG3, BCAT1,
BLVRB, BMP7, CACYBP, CASP10, CASP3, CAVIN1, CBR3, CCDC86, CCNB1, CCT4, CCT5, CD40, CD59, CDKN1A, CES1, CHI3L1, CHI3L2, CHORDC1, CHST11, CORO1C, COTL1, CTNS, CTSB, CTSL, CTSZ,
CXCL6, CXCL8, CYP1B1, CYP4F11, DDIT3, DDIT4, DENND1B, DHRS2, DNAJA1, DNAJB1, DNAJB4, DNAJB9, EDNRB, EIF3B, EIF5, EMC3, ENO1, ENO2, ENTPD7, EPHX1, ESYT1, EXT1, FABP5, FCGR2B, FGR,
FOSL1, FOXF2, FTH1, FTL, G6PD, GABRE, GADD45A, GCLC, GCLM, GLA, GLIPR1, GLRX2, GPX2, GRB2, GSR, GTPBP2, HACD1, HERPUD1, HK2, HLA-DQA1, HMOX1, HPCAL1, HSP90AA1, HSP90AB1, HSPA1A,
HSPA5, HSPA6, HSPA8, HSPA9, HSPD1, HSPE1, HSPH1, HTATIP2, ID1, IFI30, IFNAR1, IFRD1, IFRD2, IL33R, JMJD6, JPT1, KCMF1, KDM3A, KEAP1, KIF14, KIF1A, KIF5B, KPNA2, KRT18, KRT7,
KYNU, LAPTM4B, LHFPL2, LRP12, LYN, LYPD1, MAFB, MCOLN1, MDFIC, ME1, MED1, MICB, MLLT11, MMADHC, MMP10, MMP3, MSRB1, MT1M, MYO1B, MYO1E, NAMPT, NDFIP1, NEFH, NEU1, NKX3-1,
NMB, NPC1, NQO1, NQO2, NRCAM, NRG1, NXF1, ODC1, PAPSS2, PCDH8, PELO, PFKP, PGAM1, PGD, PHLDA2, PIP4K2A, PIR, PITRM1, PKM, PLIN2, PLK2, PLOD2, PLPP3, PMAIP1, PMP22,
POPDC3, PSAP, PSMA1, PSMD11, PSMD12, PSMD14, PSMD3, PTP4A1, RAB32, RAB5IF, RAD23B, RAP2B, RBMS1, RGS20, RHOB, RIT1, RNF167, RPP40, RTN4, S100A10, S100A8, S100A9, SCD, SDCBP, SERPINH1,
SGK1, SLC25A14, SLC2A3, SLC31A1, SLC3A2, SLC47A1, SLC7A11, SLC7A5, SLC7A7, SOAT1, SPHK1, SQSTM1, SRPRA, STAM, STEAP1B, STK17A, SUMO3, SVIL, TALDO1, TAX1BP3, TDP2, TGFBI, TGOLN2, THBD, TKT,
TMEM158, TNC, TPM4, TRAPPC3, TRIM16, TUBA4A, TUBB2A, TUBB6, TUBD1, TXN, TXNDC9, TXNRD1, UCHL1, UGDH, UPP1, WNT5A, YME1L1, YTHDF1, ZFAND5

Down-regulated or lower (249):
A2M, ACADM, ACSL5, ACTA2, ACTG2, ADD3, ADGRE5, ADH1B, ADIRF, AGR2, AGTR1, ALCAM, ALDH5A1, ANO1, AOC1, APOD, AQP1, AREG, ARG1, ARHGAP29, ARHGDIB, ASCL1, ASPN, ATP5MC2, ATP5ME,
BBS1, BCHE, BLNK, C1R, C3, C4BPA, C7, CA12, CASP2, CCL19, CCL2, CCL21, CCN2, CCND1, CCP110, CDK1, CEACAM5, CFH, CHCHD7, CIAO3, CIRBP, CKB, CLEC11A, CNN1, COL14A1,
COL1A2, COL3A1, COL5A2, CP, CPE, CPS1, CRIP1, CTNNB1, CXCL14, CYBA, DCN, DDAH1, DEFB1, DLK1, DMD, DNAJC12, DPYSL2, DPYSL3, EDNRA, EFNA1, EHD3, EIF1AY, EIF2S3, ELOB, ERBB3,
ESR1, EXPH5, F13A1, F2R, F3, F5, FAR2, FBLN1, FERMT1, FGFR3, FGL1, FILIP1L, FUBP1, FXYD3, GAS7, GATM, GBP1, GPM6A, GPRC5B, GPSM2, GRAMD1C, GSTM3, HADH, HAL, HBB,
HMGCS2, HNRNPL, HOPX, HOXC6, HPGD, HSD11B2, HSD17B2, IDH2, IFI27, IFI6, IFIT1, IFITM1, IFITM2, IFITM3, IGF1, IGF2BP3, IGFBP5, IKZF1, IMPDH2, INSR, IRS1, ISG15, ITIH3, JUP, KANK1,
KDM5D, KLF5, KLK10, KLK11, LAMA2, LEFTY1, LETMD1, LGALS3BP, LGALS4, LMO2, LRRC17, LUM, MACROD1, MAGEA3, MAGEA6, MAGED2, MAOB, MATN2, MEF2C, MEIS1, MFAP4, MGP, MTUS1, MXRA5, MYB,
MYH10, MYH11, MYL6B, MYLK, NAB1, NDUFA3, NFIB, NPIPB3, NPY1R, NRN1, NT5E, OGN, OVGP1, PCCA, PCOLCE, PCSK6, PDCD4, PDE10A, PDE9A, PDGFD, PDGFRL, PEG3, PHKA2, PID1, PLN,
PLPPR4, POF1B, POSTN, PPP2R5C, PPP3CA, PTCH1, PTGDS, PTGIS, RAB25, RAB40B, RAMP1, RAPGEF5, RCAN1, RELB, RELN, RGS5, RPS26, RPS4Y1, S100A14, SCD5, SCNN1A, SCP2, SCUBE2, SDC4, SELENOP,
SEMA3A, SEMA5A, SERPINA1, SERPINA3, SERPINA5, SFRP1, SH3BGRL, SLC24A3, SLC26A2, SLC37A4, SORBS3, SORL1, SOX9, SPARC, SPARCL1, SPINK1, SRI, SRPX, STK39, SYT1, TACSTD2, TCF12, TCF4, TERF2, TFF1,
TFF3, THBS2, THY1, TIMM9, TMC5, TMEM176A, TMEM176B, TMPRSS3, TMT1A, TNS3, TOP2A, TRPM4, TSPAN12, TSPAN8, TXNIP, UGT2B15, USP11, VNN1, WDTC1, WEE1, WFDC1, WFDC2, ZFPM2, ZNF160
